Set: CPC004 VCAP 6H-proscillaridin a-10.0
Species: Homo sapiens
Database: Enrichr library LINCS L1000 Chem Pert
Set type: genes differentially expressed after treatment with a drug or compound
Resource: https://clue.io/

Up-regulated or higher (68):
NOX5, GFAP, C11orf71, CUL4B, AMDHD2, CYTH1, FBXO9, GSTM1, CGRRF1, GHRHR, CIB2, LILRB3, PTPRC, NPM1, DDX28, CHCHD7, B9D2, SYK, PRCP, KIF5C, IL13RA1, GPR137, RMC1, CFH, CALU,
ADCYAP1, BCR, DSG2, CTNNA1, GULP1, CRISP1, CDK2, ADAMTS7, GOLGB1, NAXD, GARRE1, SPAG7, ZNF91, COL1A1, ANK1, DPY19L2P2, ARID5B, NPY, F10, NOTCH1, GOLGA1, NCK2, ALG8, HADHB, FZD10,
ZNF862, NOX4, EP400, CCDC59, HDAC6, NTRK2, CLCN7, XBP1, PTPN22, DNAL4, DCUN1D4, FOXF1, BTF3, ATP2B1, BATF, CBL, CALM1, FEN1

Down-regulated or lower (85):
ACAA1, AKTIP, ALDH3B1, ANAPC5, AOX1, AP2B1, ARHGAP33, ARHGAP35, ARID4B, ARL3, ARPC2, ATP6V0C, B4GALT1, BAIAP3, BCKDHB, BCL2L13, BICD2, BRD3OS, C1orf35, CAD, CAPG, CD86, CD8A, CDK10, COMMD8,
CYP2W1, DAXX, DEFB1, DICER1, DNAJB2, ECEL1, EDA2R, EN1, ENDOU, EPRS1, ETF1, FKBP4, GABRP, GAPDH, GNL3L, HSP90B1, ICAM3, IDH2, IFT74, IL16, INPP1, IQGAP1, IQSEC3, KDSR, KIAA0509,
LDLRAP1, LYRM1, MARS1, NPAS2, NPEPL1, OSBPL7, PCLAF, PIP4K2A, PKLR, POLR1HASP, PPCDC, PRDM14, REEP4, RPA1, RPL18, RREB1, SEC63, SIRAL2, SKIC2, SLC3A2, SMNDC1, SOX11, TAF6, WNT7A, WSB2,
ZNF10, ZNF586, ZNF84, ZNF93, ZNHIT1, ZNHIT6, ZP2, ZPBP, ZRSR2, ZYX
